# Nacl

Organism: Homo sapiens
Source: Enrichr library LINCS L1000 Chem Pert Consensus Sigs
Set type: genes differentially expressed after treatment with a drug or compound
Resource: https://maayanlab.cloud/sigcom-lincs/#/Download

Up-regulated or higher (246):
AASDHPPT ACAA2 ACSL1 ACVR1B ADAMTS1 ADGRE5 AHR ALDH1A1 ANPEP ANXA4 APLP2 APOBEC3G ARCN1 ATP9A BAZ2B BECN1 BTBD3 C1QA CAPG CASP10 CASP3 CCDC86 CD14 CD55 CD69
CDC20 CDC25B CDS1 CHEK1 CKB COL1A1 COL6A1 COL6A3 COL9A3 COLEC12 COPS7A CTPS1 CTSB CXCL10 CXCL11 CYTIP DCLK1 DCT DCTD DLC1 DNAJA3 DNM3 DPP4 DPYD DRAM1
DUSP11 EFR3A EGR2 EML3 EMX2 ESPL1 F13A1 FEN1 FLG FLOT1 FOSL1 FOXF2 FOXM1 FSD1 GBP1 GDF15 GLOD4 GMPR GNE GZMB HBD HDAC2 HLA-DQB1 HMBS HMG20B
HMGB2 HNRNPH2 HOXB2 HOXB6 IFI30 IFITM2 IFITM3 IGFBP6 IL15RA ILF2 IMPA2 IRF2 IRF8 ITPK1 JCHAIN KAZN KCNJ2 KIF1B KIF20A KLK6 KRT18 LAP3 LAPTM4B LAT2 LDOC1
LEF1 LGALS8 LIMA1 LMNB1 LMNB2 LSR LUM LYZ MAGEB2 MAP7 MCM2 MCM6 MCUB MEFV MEIS2 MET MEX3D MLLT11 MLPH MME MRPL9 MSANTD2 MTA1 MTCL1 MYC
MYOF MYRF NAV3 NCAPD2 NCAPD3 NEFH NIPSNAP2 NLRP2 NME1 NMU NNMT NNT NOP10 NPEPPS NTS NUP85 NUSAP1 NXN OGFOD3 OPHN1 P3H2 PAFAH1B1 PCLAF PCNA PDE4A
PDGFC PDGFRA PERP PFKM PHACTR2 PHYH PIEZO1 PLBD1 PLCB1 PLK2 PLPP2 PMP22 POLE2 PPL PRC1 PRDX1 PRDX3 PRRG1 PRUNE1 PSMA4 PSMB3 PSMD3 PSRC1 PTS QPCT
RAB11A RAB7A RAI14 REG1B REXO2 RGS2 RIN2 RNF19B RNH1 RUVBL1 RXRA S100A10 S100A4 S100A8 SACM1L SAR1B SCD5 SECISBP2L SECTM1 SERPINB9 SHOX2 SIAH2 SKP1 SLC11A2 SLC12A8
SLC1A3 SLC43A3 SLCO4A1 SMC1A SNRPB SNRPG SNTB1 SNX10 SOAT1 SP3 SPRY1 SRGN SSX1 ST18 STMN1 SUB1 SVIL TDO2 TENM1 TFAP2C TGIF1 TGM2 TLE4 TLK2 TMEM123
TMEM14B TMPO TMPRSS2 TNC TNFRSF21 TNFSF10 TOP2A TPM1 TPM4 TRAPPC3 TRAPPC4 TYMS UBP1 VAPA VSNL1 YWHAE ZEB2 ZNF217 ZNF318 ZNF586 ZWINT

Down-regulated or lower (243):
AAMDC, ABCA1, ACAT2, ACD, ACKR3, ADAM28, ADD3, ADGRG2, ADIRF, AK4, AKAP8L, AKR1B10, ALDH1L1, ALDH5A1, ANXA6, AREG, ARHGAP1, ARHGEF6, ARMCX2, ARTN, ASPN, ATP2B4, ATP5MC2, ATP8B1, ATXN7L3B,
AZIN1, BHLHE41, BRD2, BTG1, CALM3, CAPN6, CD59, CDK5RAP3, CEACAM1, CEACAM6, CHCHD7, CHI3L2, CLC, CLEC11A, CLNS1A, COMP, CPT1A, CREB3L2, CRELD2, CRISP3, CRK, CRMP1, CX3CR1, CXCL12, CXCL14,
CYBA, CYP24A1, CYTL1, DDIT4, DHCR7, DIO2, DNAJB9, DNAJC12, DNM1L, EFCAB14, EIF2S3, EIF3E, EIF3F, EIF3G, EIF3H, EIF4EBP1, EIF5B, FABP4, FAM117A, FERMT1, FHL1, FNDC3B, FRZB, FUS, FXR1,
FYB1, G0S2, GALNT1, GALNT10, GALNT2, GLG1, GLUL, GPM6B, GPX3, HMOX1, HP, HPD, IFI44L, IFI6, IGF1R, IGFBP5, IL1A, IL1B, IL2RG, IL6R, IMPDH2, INHBA, INSR, IQCK, ISG15,
ITM2A, JAK1, KDM3A, KRT19, LAMC2, LEFTY1, LPP, LRRFIP1, LTA4H, LTF, LY6H, MATN2, METRN, MKNK2, MMP9, MNAT1, MRPS16, MSX1, MTHFD2, MXI1, MXRA8, MYH11, NCALD, NDRG2, NEBL,
NFATC4, NFIB, NMRK1, NOLC1, NPDC1, NPEPL1, NPIPB3, NPRL2, NPTXR, NPY1R, NRN1, NSA2, NT5C2, NTRK2, OGA, OGDHL, OGN, OLFM1, ORM1, OXA1L, PABPC4, PADI2, PALLD, PCDH9, PDCD4,
PEG3, PHKG2, PID1, PIK3IP1, PIPOX, PLN, PNN, POLR2I, POLR2J, POLR2J2, PRKCB, PRR13, PRR7, PRTN3, PSCA, PTDSS1, PTHLH, RABGAP1, RADX, RAP2A, RASA4, RBM34, RGS10, RNASE3, RNASET2,
RND2, RNF167, RNF19A, RPL36AL, RPS26, RRAGD, RSL1D1, RUNX1, S100P, SCD, SCG3, SCGB2A2, SCRG1, SCUBE2, SEC62, SERPINA3, SERPINA5, SH3BGR, SLC24A3, SND1, SOBP, SORBS1, SORL1, SOX2, SPARC,
SPINK1, SQSTM1, STK10, STX1A, SUSD4, SYBU, TAF10, TENT5A, TESC, TFPI2, THBD, THBS1, THBS4, TM7SF3, TMED9, TMEM50B, TMT1A, TOB1, TOMM20, TRPM4, TRPS1, TSPAN3, TSPYL5, UBE2G2, UCP2,
UGDH, UQCRB, UQCRH, UTP14A, VGF, VWA5A, WIPI1, YIPF5, YPEL5, ZBTB16, ZC2HC1A, ZC3HAV1, ZFAND1, ZKSCAN1, ZMAT3, ZNF160, ZNF277, ZNHIT1
